# Week Old Stabilin-1 Knock-Out GSE78752 1

Organism: Mus musculus
Source: Enrichr library RNAseq Automatic GEO Signatures Mouse
Set type: genes differentially expressed between conditions of a GEO RNA-seq study

Up-regulated or higher (250):
1110059G10Rik, 2200002D01Rik, 2300009A05Rik, 2510002D24Rik, Acyp1, Adam11, Adamdec1, Adrb3, Akip1, Alg5, Apcs, Aph1c, Arhgef26, Arrdc3, Atp6v1f, B630019K06Rik, Bbln, BC029722, Bivm, Bloc1s2, Bok, Bola2, Ca1, Cacna1d, Cavin3,
Cblc, Cby1, Ccdc32, Ccn1, Ccr3, Cd52, Cdk5rap1, Cela1, Cela2a, Cfap20dc, Cfap68, CH25-588N10.2, Chmp7, Ciao1, Clic1, Cmc4, Cnmd, Comtd1, Cox14, Cox20, Cox8a, Cpne8, Cpsf4, Cpsf4l, Ctla2b,
Cxcl13, Cyp2c39, Cyp3a11, Cyp3a25, Cystm1, Degs1l, Dhrs7b, Dipk1a, Dnajc12, Dnajc4, Dnph1, Donson, Dpm3, Dut, Echdc2, Eif3j1, Eif4ebp1, Eif4ebp3, Fam131c, Fbxo6, Fdx2, Flvcr1, Fmn2, Gal3st1, Gemin7,
Glmn, Gm10080, Gm10177, Gm10401, Gm11400, GM13225, Gm14094, Gm15772, Gm16332, Gm18360, Gm21970, Gm28042, Gm2810, Gm3375, Gm37201, Gm44984, Gm5292, Gm5403, Gm6123, Gm8420, Gng10, H2-Q2, H2-T10, H2aj, Hikeshi,
Hnmt, Hsbp1l1, Ier3ip1, Ifi202b, Ifi27, Ifi27l2b, Ifi35, Ift20, Il18, Il3ra, Intu, Itpripl1, Klrk1, Krt7, Krt8-ps, Lcmt2, Ldaf1, Limd2, Lpl, Lrp2, Lyplal1, Mapk15, Metap1d, Mettl18, Mettl26,
Mgp, Mgst1, Mief2, Mpnd, Mrnip, Mrpl23, Mrpl27, Mrpl33, Mrpl54, Msto1, Mthfd2l, Nars2, Ncoa4-ps, Ndufs4, Nkiras1, Nme4, Nmral1, Cnp, Nudt14, Nuggc, Olfml1, Ost4, Pafah1b3, Pcp4l1, Pdpn,
Pdzk1ip1, Pheta1, Phospho2, Pigyl, Plekhb1, Pop5, Ppib, Ppp1r15a, Prdx5, Proca1, Prxl2b, Psmb8, Psmb9, Pstk, Pyroxd2, Rab17, Ranbp9, Rassf3, Rbm12, Rbpms, Rc3h2, Rfesd, Rit1, Rnase4, Rnls,
RP24-560O24.2, Rpl15-ps6, Rpl35, Rtraf-ps, Rxylt1, S100a1, S100a9, Samtor, Sap30, Sec22a, Sec61b, Sec61g, Selenoh, Sema3b, Serpina11, Serpina7, Serpinb6b, Serpinb9, Sgip1, Shld1, Siral2, Slc15a2, Slc15a4, Slc31a2, Slc35d2,
Slc49a4, Slc66a2, Slc6a8, Smim13, Smim22, Sms, Socs4, Spata24, Spint2, Spring1, Src, Sri, STRA13, Syne4, Timm22, Tma7, Tmem126a, Tmem160, Tmem181b-ps, Tmem243, Tmem51, Tmem86a, Tomm40l, Tpd52l1, Trappc6a,
Tspo, Ttc1, Ube2l6, Unc119, Upb1, Upf3b, Upk1b, Uqcc2, Uqcc6, Uqcr10, Uqcrq, Vamp5, Vil1, Wfdc17, Zbtb11, Zfp268, Zfp593, Zfp622, Zfp771, Zfp97, Zfp982, Zfp991, Zfp992, Zkscan1, Zmat5

Down-regulated or lower (250):
Abcb1b, Abcc9, Abhd6, Acsl3, Adamtsl4, Adgra2, Afm, Ago2, Ajuba, Akna, Ap3m2, Ar, Arap2, Arap3, Arrdc2, Arrdc4, Tat, Atf6, Atosa, Atp7b, Atp9b, Atraid, Atxn7, Bahcc1, Bcl7c,
Bmp1, Btg2, Btnl9, C1qtnf1, C2cd2l, Cadm3, Camk2b, Ccdc80, Ccnd2, Ccser2, Cd274, Cebpe, Cemip2, Cenpl, Cep152, Cfhr3, Cfhr4, Cgnl1, Chd3, Cmip, Cnot12, Cntfr, Cntrob, Col13a1, Coro1c,
Coro2b, Cpox, Csad, Cwc22, Cwc22rt1, Cwc22rt2, Cwc22rt3, Cwc22rt4, Cwc22rt5, Cwc22rt6, Cwc22rt7, Cxcl11, Cyp2c29, Cyp2c68, Cyp3a16, Cyp3a41a, Ddhd1, Ddit4l, Ddr2, Dennd2a, Dennd4b, Dhcr24, Dnajc10, Dnase1l3, Dtx3l,
Dusp12, Dusp23, Eci3, Egr1, Eif4a-ps4, Epb41, Evi5l, Fads2, Fam219a, Fam25a, Farp1, Flnb, Galnt15, Gapdhrt, Gas7, Gdf10, Gemin5, Gimap4, Glul, Gm10052, Gm14388, Gm15375, Gm15542, Gm18537, Gm28036,
Gm7463, Gm9761, Gm9762, Gm9892, Gopc, Grid1, Gsap, H2-T27, Habp4, Hebp2, Hhip, Hirip3, Hmgcr, Hus1, Ifi203-ps, Ifi206, Ifi213, Igfals, Ildr2, Inhbc, Ints7, Irak4, Isyna1, Itgb3, Itpkb,
Jade2, Josd2, Katnip, Kcnq4, Kif24, Lama1, Lamb1, Ldlr, Lrit1, Lrit2, Ltbp4, Map7, Marveld1, Mcm3, Mmd2, Mrs2, Msmo1, Mtbp, Mtus2, Mup-ps16, Mvd, Mx2, Nat8f4, Nav1, Nav2,
Ncoa4, Ncstn, Ndc1, Nfyb, Nid2, Notch4, Nrp2, Nt5dc3, Ntn4, Nvl, Odc1, Palld, Paqr9, Pcdh18, Pcna-ps2, Pcsk9, Pdgfra, Pfas, Pgk1-rs7, Pitpnc1, Plce1, Plekhg1, Plxnd1, Pnpla3, Ppard,
Ppp1r3e, Ppp4r1, Prmt5, Prom2, Ptges3-ps, Ptk2, Ptk2b, Pttg1, Pxk, Tns1, Qrsl1, Rabggta, Rarg, Rasgef1b, Rbm19, Reln, Rhobtb1, RP23-145I16.3, Rpap1, Rpl21, S1pr3, Sall2, Sds, Sema4c, Sfxn2,
Shld2, Sik1, Slc10a2, Slc16a6, Slc22a23, Slc22a3, Slc25a37, Slc39a14, Slc3a1, Smad6, Sorbs3, Sox7, Sp110, Sp140, Spns2, Sqle, St6galnac4, Stab1, Synpo, Tbcel, Tcp11l1, Tdg, Tent4a, Tent5c, Tgfbi,
Tiam2, Tinagl1, Tmc8, Tmem200b, Tmem260, Tmem267, Tnfrsf21, Tor3a, Trub1, Tspan18, Ttpal, Twnk, Ubqln4, Ugt1a5, Uhmk1, Ulk2, Usp40, Usp7, Utp14b, Vnn3, Vwa8, Wwc1, Zeb1, Zfp106, Zw10

Study: GSE78752
